Gene set: AA-87-MP18_10uM
Species: Homo sapiens
Database: Harmonizome dataset NIBR DRUG-seq U2OS MoA Box Gene Expression Profiles
Description: Dose=10uM, N-(2-Chloro-4-(7-chloro-1-propyl-1H-benzo[d]imidazol-2-yl)phenyl)-6-methylpyridin-3-amine, mglu5 Receptor (mgluR5) Ligands targeting GRM5 (Novartis, 25102171)
Link: https://pubchem.ncbi.nlm.nih.gov/compound/25102171
Set type: drug perturbation
Association: gene-drug perturbation associations by differential expression of gene following drug perturbation
Measurement: gene expression by RNA-seq

Increased expression (22):
- RPS16 (ribosomal protein S16)
- KRT81 (keratin 81)
- MAGED2 (MAGE family member D2)
- DDIT4 (DNA damage inducible transcript 4)
- NNMT (nicotinamide N-methyltransferase)
- RPL28 (ribosomal protein L28)
- DMD (dystrophin)
- SCD (stearoyl-CoA desaturase)
- CTSL (cathepsin L)
- IL18 (interleukin 18)
- ID1 (inhibitor of DNA binding 1)
- ID3 (inhibitor of DNA binding 3)
- FADS2 (fatty acid desaturase 2)
- MDK (midkine)
- FDPS (farnesyl diphosphate synthase)
- BEST1 (bestrophin 1)
- TGM2 (transglutaminase 2)
- FDFT1 (farnesyl-diphosphate farnesyltransferase 1)
- CITED2 (Cbp/p300 interacting transactivator with ED-rich tail 2)
- FTH1 (ferritin heavy chain 1)
- C11orf86 (chromosome 11 open reading frame 86)
- ZNF90 (zinc finger protein 90)

Decreased expression (13):
JPT1, CLPTM1L, KRT75, SLC12A7, EDN2, ANAPC11, PDXK, TPM1, HDGF, CCDC167, SYNPO, PPP1R14B, TIMM13
